Organism: Mus musculus
Source: KnockTF
Method: differential expression after knockdown or knockout of a transcription factor or cofactor; direction is not given

Most changed genes, in the source's order (500):
C9, Enpp7, Chek2, Or9s15, 1700025K24Rik, Dock3, Chrm4, Steap1, Gabrb3, Or4c31, H2-Ob, Tnfrsf10b, Pard6g, Kit, Espl1, Slc8a1, Prr11, Prokr1, Otx1, BC053393, Hes7, Foxj1, Dner, Cd226, Bsn,
Mup3, C1ql1, Rnf4, Or7g16, Or5b112, Cldn11, Dqx1, 6030458C11Rik, Tbx5, Lin28b, Mst1, Or13p3, Hp1bp3, Pank3, Foxn2, Cxcr6, Or5h25, Or10a3, Fbxw17, 9330102E08Rik, C030034L19Rik, Tbr1, Hydin, E030024N20Rik, A930006I01Rik,
Cyp11a1, Dxz4, Cpn2, Or4s2b, Or4e5, Tns4, Bcas1, Rnase1, Or51m1, Veph1, Adh4, Tm4sf5, Onecut1, D830026I12Rik, Fank1, Rhox6, 5031425E22Rik, Or4a39, Fibcd1, 4930434J06Rik, Prokr2, Pappa2, Or7g27, Arl14, Or2m13,
Or13c7d, Rab39a, Mypn, Slc7a9, 2410003L11Rik, Or2h1, Adam21, Spink4, Or4d6, Upp1, Camk1, Cabp1, Cbll1, Or10ag53, Syt1, Ubqln3, Btg4, Krt36, Gpr27, Cldn23, Il12b, Ankmy1, Cst11, Rgs9bp, Poln,
A330076H08Rik, Kcna3, Defb40, Slco1c1, Acox2, En1, 4930579K19Rik, Atp6v1b1, Cideb, Cldn8, Glyat, Chrna2, Apom, Lrrc43, Gpx5, Ankrd12, Jph1, Cldn4, 4921504A21Rik, 6720468P15Rik, Ca10, Cnr1, Spock3, Hoxc12, Ccdc38,
Zfp146, Cyp2c54, Cpz, Cd180, Prim2, Or5p79, Pcdha4, Pdcd1lg2, Slc35f4, Orm3, Hsf2bp, Ly6g6e, Atp12a, Or6c2b, 1810062G17Rik, Tcl1b1, Fpr1, Or6b2, Il17re, Hsd3b5, H2-DMb1, Mc5r, Tmem132d, Gdpd4, Cga,
Sp7, Pcdhga9, Mmp21, BC049762, Gpr35, Serpina3f, Cd5l, Ttr, Pramel7, Tlx1, Cd69, Caskin1, Epha6, Or8s10, Gfra1, Sftpc, Fndc8, Or52a33, Marco, Ttll9, Or52u1, Ptger2, Calb2, Tcp11, 2610203C22Rik,
Kcna4, Klra2, Ccdc39, 2610528J11Rik, Hoxc13, Grin1, Clcnka, Tssk1, Ear3, Or4f14, D1Pas1, Fosl1, Gys2, Tmigd1, 1700019M22Rik, A930017M01Rik, Cpvl, Syt3, Gpr18, Serpina3g, Crp, Podxl2, 4932441J04Rik, Lrrtm3, Xcl1,
Or5c1, Or13p8, Krt32, 4933430I17Rik, Hsh2d, Fas, Or2g1, Angptl3, Or4c58, Rnf151, Grm1, Slamf8, Cdca7l, Slfn8, Or52n2b, Slc17a1, Or5p59, Stra6, Aox4, 4931440J10Rik, Gzmb, S100a8, Csdc2, Kmo, Hnf4g,
Tyrobp, E130308A19Rik, Ctss, Pax4, 4930478P22Rik, Ccr1l1, Eps8l1, Rgs1, Kcnc2, Nrk, Gpr84, Ifng, Or8b41, Ch25h, Dnase1l3, Npsr1, Gng4, Umodl1, Igsf6, Or1o1, Kcnj10, Or11h6, Or10aa1, Cxcl11, Gpr141,
Eya2, Prps2, Ly6i, Plg, Acvr2b, Tnp1, 9130227L01Rik, Ddx4, Igfals, Timd4, Glycam1, Or8c9, Abcg4, Akap3, Ctrc, Abcg1, Tgm5, Mtag2, Sp140l1, Corin, Ceacam15, Cenph, Fpr-rs3, Ifi47, Insm1,
Rprml, Epha3, Serpinb1b, Or5b124, Prima1, Foxi1, Serpina12, Klra22, Gimap7, Ms4a8a, Bex2, Cxcl10, Csf3r, Hey2, Dgkb, Fcgr3, Neto1, Cxcl9, Epha7, Cybb, Slfn4, Fmo2, Rad52, Rab11fip4, Smox,
Trpm2, Or2t1, Ly6a, Or52a24, Prap1, Col9a3, Ap1s3, Utp14b, C4a, Lrrc46, Or7g21, 4921524L21Rik, E130304I02Rik, Gpnmb, Slfn1, Suox, Htr1f, 7420700N18Rik, Klrc3, Zfp558, Fgl2, 4921515E04Rik, Ccl3, Dyrk3, Dok5,
Hlf, Mx1, Snora69, Gjc1, Traf3ip2os1, Asb14, Slc25a34, Cst5, Foxb2, Gc, Ca11, Nr4a3, Or7a40, Krtap20-2, Slitrk4, Mrgprh, Rdh12, Sp2, Or2w25, Ark2n, Cyp2e1, Cripto, Clec7a, Tnfsf8, Gzma,
Txndc2, Apof, Gypa, Gtse1, 4930456L15Rik, Lrrc4, Kcnk7, Ptprc, Stmn2, Klra12, Rnf157, Nyx, Wnt16, Caln1, Tex16, Vps13b, Bhmt2, 4931408D14Rik, Il5, D16Ertd519e, 6430562O15Rik, Bub1, Galnt3, Clec5a, 1810018F18Rik,
Rnase6, Ly86, Psmd2, Or51a5, Laptm5, Or5ae2, Cntn4, F10, Sall1, Padi1, Casp1, Or10s1, Sp140l2, Cyp4v3, Clca2, Gzmc, Usp50, Inmt, Csf2ra, P2ry13, Gngt2, Clec4a1, Mospd3, Adam1b, Ctxnd2,
Nme5, Slamf7, Or10ag56, Fscn2, 1700019E08Rik, Ulbp1, Cd200l1, Ffar2, Spp1, Cd74, Mttp, Cnr2, Or55b10, Ctsc, Ccr4, Amd1, Ssxb2, Krt85, Klrd1, Krt9, Depdc1a, Efna3, Itga4, Or4c104, Gap43,
2900092C05Rik, Il18rap, Sva, Adrb3, Or1e1f, Ahrr, Kcnc4, Ms4a5, Ehf, Slc25a15, Mpeg1, 4930503L19Rik, Matn3, Amhr2, Ccdc27, Rab32, Vip, Slfn9, Gulo, H2-Aa, Arhgap15, Abcb1a, Abcb11, Rem2, Oaz3,
Sbp, Sell, Or6b1, Slco4c1, Gbp2, Lcp2, Stxbp5l, Clec1b, Atg7, Gsta2, Fabp7, BC051142, Il1rn, Ltk, Ccr2, Exo1, Sctr, Zdhhc19, Rasd2, Klrk1, Hfm1, Adamdec1, Serpinb9e, Stk32a, 6030468B19Rik,
H2-Q8, Fasl, Cyp24a1, Il12rb1, Gng3, Or13a28, Calml3, Kiss1, Pira6, Ryr2, Bsnd, Map3k8, Cd80, Atp6v0d2, Tas2r140, Alyreffm1, Serpinb2, Frem1, Itgb2, Tmem86b, Pitpnc1, 4930584F24Rik, Or9m2, Cdkn2a, Hsd17b1

Perturbed factor: Junb (DataSet_11_065)
